Organism: Homo sapiens
Source: CM4AI KOLF21J CRISPRi Gene Perturbation Atlas, Harmonizome

Up-regulated genes (239):
ABCG5, ABRA, ACTL8, ALPG, AMN1, AQP4, AQP7, ARHGAP36, ARL13A, ASB9, ASCL5, ASIC4, ATG9A, ATOH1, AWAT2, BCL7C, BCO1, C1GALT1C1L, C1QTNF9, C2CD4B, C2orf66, C8orf89, C9, CAPN14, CCDC178,
CCDC18, CCDC68, CCDC92B, CCR3, CCR4, CD160, CEACAM21, CFAP45, CFAP61, CHI3L2, CHRNA6, CHRND, COL11A2, CP, CPA2, CPSF4L, CRX, CRYBB2, CRYGB, CXXC4, CYB5R5, CYP4F8, DAB2, DCAF11, DCUN1D1,
DNAH12, DNAJB13, DRC12, DRD2, DRGX, EFCAB9, ELK4, ELP1, EMCN, EMX2, EPPIN, ERICH6, EXOSC3, FABP1, FABP12, FABP4, FAM156B, FAM53A, FAM9C, FBXL22, FBXO47, FLRT3, FOLR2, FRRS1L, FXYD5,
GAPT, GATA3, GH2, GLE1, GLYAT, GNRH2, GPC2, GPR183, GRAP2, GREM1, GSTT2, HAMP, HAO2, HCRTR1, HEPHL1, HMOX1, HOXC13, HRH1, IFIT2, IGF2, IGSF9B, IL36G, INHBC, ISG20, JUNB,
KCNH1, KISS1, KLRF1, LBHD1, LDAF1, LILRB3, LMX1A, LRRC10B, LRRC15, LRRC53, LY6K, MAB21L3, MAEL, MAGEB1, MAGEC3, MC5R, MCTP1, MOBP, MRGPRE, MS4A15, MS4A5, MUCL3, MYL3, MYOM2, MZB1,
NAT10, NFE2, NIM1K, NKX3-2, NKX6-1, NLRP14, NOMO2, NOTUM, NSUN3, OLIG2, OR52E5, OR9Q1, OSGIN1, OTOP3, OVOL3, PATE3, PAX2, PAX9, PCDHGB4, PDZD9, PFKM, PGM5, PIK3C2G, PITX3, PLA2G12B,
PLEKHH3, PLPP4, PMFBP1, PMPCB, POLR3A, POMC, POMP, POTEF, PPP1R27, PPY, PRB2, PRR18, PTGIR, PTPN22, PTX3, RABL3, RGMA, RHOXF2B, RIBC1, RIPK1, RLBP1, RNASE11, RNASE9, RSPH10B2, RTL5,
SDR9C7, SGCA, SGPP1, SIRPG, SLAMF6, SLC35A2, SLC5A1, SLC7A6, SMIM35, SMIM41, SMIM43, SMIM45, SOCS4, SPA17, SPDYC, SPDYE2B, SPHK1, STING1, STRIT1, SURF6, SYNE1, TAS2R13, TAS2R50, TBC1D26, TEKT5,
TFEC, TGM2, THBD, THSD4, TIMCC, TMEM130, TMIE, TMOD4, TMPRSS11F, TNFRSF9, TNFSF10, TNFSF11, TNS4, TPTE, TRIM32, TRIM55, TRPM1, TRPM8, TRPV2, TUBB8, TXLNB, TXNDC5, UBE2H, UBE2U, UBR2,
UPK1A, VAV1, VAX2, VWA5B2, WBP1L, WFDC13, WNT2, WNT9B, ZACN, ZGLP1, ZNF492, ZNF547, ZNF705A, ZNF827

Silenced gene: AUP1
